# ATF6B KO MOUSE GSE35651 CREEDSID GENE 2660 UP

Organism: Mus musculus (genes given as human orthologs)
Source: ChEA3 benchmark signatures
Content: genes that go up after a single transcription factor is knocked out, knocked down or overexpressed (GEO study)

Genes (255):
MAFB INHBA LTF PIGT CREB5 ATP10B KRT14 ANPEP MICALL1 CD74 ALDH1A3 NFIL3 AQP3 TAP1 ZC3H12A TNNI2 CMA1 CALHM6 CCL19 LRRC25 GJD3 C3 PGAM2 AHDC1 F10
EHD3 RNA28S5 XDH GBP6 CCL24 TNNT2 PSMB8 SLPI ARL6IP5 HOXD10 DDX23 CD274 PSAPL1 SLAMF8 PI16 IL13RA2 EGR1 PPBP GBP7 DNASE1L3 CYSRT1 SSH1 SEC14L4 HOXD11 SELP
MTSS2 EPHB6 GBP2 DHH FAM171A2 CIITA GRIFIN CPA3 DIO2 IFNG WFDC12 CPXM1 GAPT KCNJ16 LBP LGI2 GBP4 TGFB1 STRA6 TNNC2 GATA3 NR1I3 CLEC4D C4B TGM5
CCL5 SYT10 CXCL5 CCL8 IL12B IFI44 GZMA TBX21 TRIM29 RSPO3 SP110 ALPL ADAMTS4 S100A9 FXYD4 FN1 CEMIP IGFBP4 CD8B AQP5 CCR3 S100A8 HK3 SYPL2 SBSN
COL1A1 KRT78 MCHR1 TTYH3 EYA1 PHYHIP LILRB1 ZBP1 MS4A10 KRT10 PLEC CASP14 ADAM8 TAP2 NFE2 MIDN CHST12 HCAR2 SVOPL GLIS1 PADI4 ATN1 ARG1 CXCL10 RASL11A
NFKBIE LYPD3 MYH4 NOS2 IDO1 CRCT1 HP COX6A2 MYH8 SLC28A3 ARC TRIM55 C2 C3AR1 CSF2RBP1 CCR7 IGFBP5 CLEC1B KRTAP6-1 C6 DAPL1 SLURP1 TCF7L1 STAT1 SLN
BACH1 KRTAP8-1 GBP3 CELF3 FSCN1 CYP26B1 PITX1 ADAMTS15 TNNT3 FABP6 IGSF6 IL6 CLEC10A NAPSA SOSTDC1 TGM1 IL2RG LRG1 PAG1 CAVIN4 SYNPO2L S100G AREG TNRC18 RGMA
UNC5B BST1 PLTP PDCD1LG2 LORICRIN AEBP1 KRT6B HOXD13 UBASH3B CST7 CXCL9 IL1B LAPTM5 ADAMTS6 FOXC1 RAB36 SOCS1 SFRP2 MB TIMP2 KRT15 LAG3 IL18BP KRT71 FGD3
TWIST2 ADGRF1 ICAM1 INHBB LARS2 ASPRV1 CNFN HAS1 SULT1E1 BCAT1 EGR2 ARHGDIB CCL3 CDC42BPG KCNQ3 SEMA7A GZMB PDCD1 ZMYND15 IL12RB1 GFOD1 ST8SIA5 IL11 MARCO LCN2
CXCR3 GBP5 RTP4 DNAH2 CXCL1 CHRDL2 ADSS1 LCE3C ACOD1 CBLB SLC15A3 GRN OSR1 MMP3 EPHX3 DEUP1 CD5L BATF2 PSMB9 ATP1B2 TRPV6 UBD KRT4 PLPP3 SPRY4
KRT5 SPRR1A ABCG1 LGALS7 GPNMB
